# Top Microglia-Expressed Genes In Humans And Mice PMID29892006

Organism: Homo sapiens
Source: Enrichr library HDSigDB Human 2021
Set type: gene signatures collected for Huntington's disease research
Resource: https://www.hdinhd.org/

Genes (1025):
CTNNB1, ZFP36L1, PSMD8, PREX1, MDH1, CREBBP, ACP2, LPAR6, PRNP, NPM1, PHIP, SEC62, ITCH, DOCK4, GPX1, SARAF, CCT8, PCF11, DAB2, NAV3, RPL21, SYK, RPS15A, PBRM1, MEF2A,
PIK3AP1, MYL12B, RPL12, EIF1, LHFPL2, TLN2, RPL27A, RBM3, BTF3, RPS14, PTP4A2, RPL35A, YWHAZ, KMT2C, SFPQ, FOXO3, CALM2, SRP72, CASD1, IRF8, LYZ, NCF1, CNBP, MBP, SLC2A5,
CD86, BCLAF1, ATF3, MAP1B, TGIF1, SRRM2, SLA, PIP4K2A, NCF1C, EIF4G2, SAMD8, HK2, HSPE1, ATP6V1B2, RASGRP3, HNRNPR, CAPZB, FCGR2A, UBE2H, CCL2, SELENOF, RPL19, NPC1, RPS16, NUFIP2,
MT-CYB, DDX3X, NAPA, ZMYM5, ARHGAP12, DENND5A, PDE3B, NSD1, ATP5PB, DNAJB1, PSAP, SIRT2, ST3GAL6, RPS24, TOX4, OTUD1, PNPLA7, YME1L1, RASSF2, IKZF1, BRWD1, NEMF, GPCPD1, BMP2K, MRFAP1L1,
RAB7A, TSC22D2, GLUD2, ITM2B, DHRS3, LTC4S, HNRNPA1L2, CYRIB, TAB2, HCLS1, LIPA, RPL18A, DENND4A, CAPRIN1, MORC3, TTC3, SERPINE2, PRDX1, CALU, UBXN4, CTSH, FCGRT, TMEM63A, NR4A2, TRIM2,
PLEKHB2, CSF1R, RPL13A, CTSZ, XRN1, RPL9, RPL7, CCL3L1, HEXB, CCNT2, SLC7A8, STING1, GPR34, SFT2D2, GM2A, RHEB, RPL8, TMEM176B, EDEM1, PLXDC2, ARF4, PPP1R15A, GNA13, TPT1P8, STAB1,
DAZAP2, PRKCD, TET2, SLC38A2, CPSF6, EEF1A1, RPL31, UQCRC2, JMJD1C, VAPA, TMBIM6, HSP90B2P, PLD4, GOLGB1, PELI1, RPLP2, MYH9, TMEM59, OGFRL1, MS4A7, SLCO2B1, ID2, NONO, DNAJC7, MACF1,
CALR, LRPAP1, SMG1, ATP6V1A, GAPDH, SF3B1, KIF5B, HSP90AA1, HNRNPCL4, RRBP1, RPS25, ROCK1, MGAT5, FLT1, GPBP1, ARID4A, CCNL1, PDE4B, TIMP2, LPP, UBE2J1, CST3, PSEN1, KPNA4, CD47,
FKBP5, GTF3C2, GDI2, F13A1, ELMO1, UBE2D3, C1QA, MYL12A, ABI1, SRSF2, SLC11A2, CAP1, M6PR, DNMT3A, BCL2A1, ZFAND5, SEC14L1, CEP350, ATP2C1, CANX, RHOQ, CCL4L2, ARPC2, ATRX, ABCA9,
GABARAP, WASHC4, TMED5, NCF1B, TAPBP, LAIR2, SCAMP2, CTSC, TPP1, EGR3, STK17B, GNAI3, TGFBR2, ANKRD17, SPCS1, DNAJA1, OGA, ATP6V1F, MDM2, ATP5F1C, SF3B2, SPRED1, ETNK1, TMEM50A, MAGED1,
TMSB4X, UBL3, UBC, RPL34, TUBA1B, AZIN1, CCL3, WSB1, NCOA3, SH3BGRL3, MAP4, NFKBID, CAPZA2, GTF2I, NABP1, CLINT1, HDLBP, BIRC6, FCGR1BP, TPM3, PTEN, PNP, PSMB2, CAB39, GNB1,
RHOA, PAG1, PALD1, PPP1CB, PDGFB, TACC1, RPL13, SRGAP2, NUDT3, CKB, ACOX3, RPS3, SMC1A, LY6E, CD53, BLNK, HNRNPDL, ZFHX3, ERGIC3, ARL6IP5, P4HA1, DOCK10, ZC3HAV1, CSPP1, SRSF11,
CTSV, HSP90AB1, ETF1, TNFAIP3, RBBP4, CD81, EIF4A1, DYNC1H1, CSF1, TCF4, ITGB2, MAFG, HNRNPA1, ARID2, CD63, MAP4K4, CLIC1, TMEM119, RPS3A, ACSL3, RPS19, CCL4L1, SCD, KRAS, CCNI,
METAP2, GLUL, LGALS9C, VAMP3, SLC25A3, TREM2, RBBP6, POMP, LY86, MAML2, IFRD1, ALOX5AP, MKNK1, HNRNPC, KIAA1191, TNPO1, GAPVD1, PABPC3, SUSD6, MED13, ITGA6, BTG2, DNAJC10, PRP4K, PAFAH1B1,
CORO1C, RPL30, LAMP1, SNX5, SEPTIN7, GLS, UBR4, TRA2B, MAPRE2, VDAC2, TSC22D3, HEXA, ICE1, PTAFR, RNR2, DNAJC5, RAP1A, CYFIP1, SENP6, COPS4, IRAK2, SEMA4D, STX7, BAZ1B, SMARCA2,
HLA-DMA, AP1B1, TCIRG1, MT-CO1, HBEGF, MRFAP1, KMT2E, ST13P5, KCTD12, CCR2, TOR1AIP1, SALL1, PTGS1, RPS27A, FCGR1A, MAF, RAC2, PEA15, HECTD1, TM9SF2, NRIP1, SIPA1L2, TBXAS1, FNIP1, SSR1,
BHLHE41, TPT1, EEF2, TPI1, ATP6V1G1, ATP6V0B, CUL3, RBM6, HSPA8, CEP170, RPS4X, ZBTB38, RPL7A, ZNF740, NUCLEOLIN, RPS12, GPR183, EIF3E, EFCAB14, FOS, CCL3L3, DOCK8, CX3CR1, PNISR, BTG1,
DDX6, NFKBIZ, MAN2B1, ACTR3, CNDP2, U2SURP, EIF3A, CDC42, AKR1A1, PRPF40A, PRPF8, SSBP2, FNDC3A, MAFB, ADRB2, CD9, RBM39, NRAS, MDM4, RPSA2, CHD2, CSNK1A1, SRSF5, CD180, IL6ST,
TNFRSF21, MARCHF6, SREK1, FTH1, RPLP0, MAN1A1, RPL5, CLU, MAP1LC3B, IL1B, RPL14, H3-5, MAP1LC3B2, MFSD1, LCP1, ACTR2, CYBA, SPCS3, YWHAB, ITGB1, CLTC, ANKRD44, CTSB, EIF5B, RPS8,
SRGN, MYO5A, GATM, RPL22, SON, TNKS2, CCNT1, ATF4, SH3BGRL, TRIP12, MAPK1IP1L, RPL11, TLN1, CDKN1A, ZDHHC20, UBAP2L, FNBP4, FOXN3, JUN, ITGB5, CD14, RHOG, RPL37, VMP1, XRN2,
CREB1, RPS11, SDCBP, MEF2C, SCARB2, CHSY1, ERBIN, GNA12, RPLP1, SAMSN1, NRROS, PCBP2, IGSF6, RTN3, SKIL, CD300A, SOAT1, DDX17, MAP2K1, RPS18, RAB31, LARP4B, CTSA, SUSD3, MT-ND6,
LITAF, CCL4, ZFP36L2, PUM1, LAMP2, FRMD4B, CLSTN1, HERC1, CTTNBP2NL, SSB, PLAUR, PABPC1, TMED7, ARID1A, DBI, MAPRE1, PHF20, LYN, NFE2L2, GOLM1, NPL, KLF3, HSPA9, RPL38, SGK1,
SSR3, ABI2, APP, ELF1, ST13, EEF1B2, ARRDC3, RAP1GDS1, FCHSD2, KLF10, ATP6V1C1, MTSS1, DDX5, SMAD3, WDR1, RUNX1, ZFC3H1, KCNQ1OT1, CAMK2D, ARF3, RAC1, SPARC, IPO5, PRRC2C, DYRK1A,
PPP2CA, HNRNPCL2, LUC7L3, IGHM, SCPEP1, MYL6, HSPA5, AKAP13, CELF2, CCL18, ATP6AP1, ZNF644, MKLN1, SWAP70, KLF6, KPNB1, MT-ND2, RPL18, EIF5, BACH1, MED14, PSMB6, ZFR, ZEB2, ZNF655,
ACTB, EFHD2, RNASE4, RNF19B, EIF4G3, CFLAR, ZNF292, FCGR2B, BRK1, COPA, EIF4B, THOC2, ROCK2, ITGAM, HNRNPA2B1, DDX3Y, NCKAP1L, RBM5, SERINC1, TBK1, ALDOA, RPL15, HSP90B1, BASP1, ADAMTS1,
IRF2BP2, TMED7-TICAM2, TYROBP, CREG1, ARL4C, TAOK1, UNC93B1, WDFY3, GNS, LAPTM4A, RPL4, NISCH, MOB1A, DIP2B, EVI2A, GABARAPL2, DUSP6, PRKAR1A, NFKBIA, EGR1, OGT, IER5, PDS5A, MRC1, PNRC1,
HNRNPH1, MERTK, IL10RA, SERINC3, SNX29, THEMIS2, YWHAE, TM9SF3, RPLP0P6, LRP1, LDHB, MAP2K3, NUMB, HNRNPA1L3, SET, RPS13, IL6R, CDC42SE1, BPTF, ADAM10, MALAT1, RPS20, TAX1BP1, LEPROT, HNRNPU,
HIF1A, PTPRA, ZNFX1, FGD4, NCOR1, RESF1, SSH2, C3AR1, NSD3, ST13P4, PJA2, RIN2, C1QB, UGCG, DST, SELPLG, SH2B3, RPL37A, OSBPL11, FAM120A, PRPF38B, PFDN5, BIN2, PPP1R12A, SEPTIN2,
TNFRSF1B, P2RY12, ACTG1, SORT1, MED13L, WAPL, CXCL16, EGR2, MARCKS, DOCK2, SETSIP, RAP1B, ANXA5, RPS9, ADAM17, PTMA, NPC2, RPS27, TCF12, CNP, VAV1, USP34, SERBP1, PAN3, CLK1,
RGS2, PMP22, EWSR1, RBM47, HAVCR2, ARL6IP1, CHD7, RPL6, ZMIZ1, RPL3, PLAU, ITGAV, ATP13A3, MTDH, MED12L, TUBA1A, RPN2, TXNIP, SBNO1, ATP1B3, SIRPA, SDHB, CALM1, TANC2, RPSA,
PMEPA1, LPCAT2, LAIR1, TMCC3, NXF1, SPAG9, HPGDS, MYCBP2, EIF4A2, ARHGAP5, SNX29P2, CLASP2, TUG1, SP3, ETV3, AP3D1, OLFML3, OGDH, KTN1, IRAG2, SLTM, PIK3R1, SMAP2, NFAT5, PUM2,
BCAP31, VCP, TSPAN7, LCP2, ACLY, HMGB1, CCRL2, SLC12A6, SLC25A5, SKAP2, CCDC50, RASGEF1B, NFKB1, SELENOP, H2AZ1, HSP90AA4P, ARPC3, AKR1B1, PTPRE, NLRP3, SRP14, ARHGAP30, LIMS1, RABGGTB, RAP1BL,
KIF1B, PTBP3, COX4I1, ENSA, PDIA6, RTN4, MARCHF7, GHITM, PTPN6, RGS1, ZFP36, TGFBR1, NARS1, EEF1A1P5, YPEL5, SRSF10, GLUD1, NUMA1, ABCA1, SRSF7, TUBB, RSL1D1, PPIA, IFNGR1, TMED10,
RDX, MAPK1, CHD1, YWHAH, GNAQ, MYLIP, TCN2, LAPTM5, CCT2, COX6B1, NFIA, TRIB1, OTULINL, NEAT1, CLN8, INPP5D, JAK1, APBB1IP, GNAI2, CPEB4, CYBB, SGPL1, SAT1, SF1, BZW1,
MPEG1, TALDO1, AKAP9, LGMN, CTSS, PPIG, FCER1G, YWHAQ, RFC1, XIST, CHD4, NUAK1, TMX1, FBXW11, SRRM1, RAN, VPS35, CD68, N4BP2L2, EIF3H, MT-ND5, BRD2, RACK1, MCL1, ASH1L,
MAGT1, PLEK, RPL10A, NR3C1, FERMT3, ARPP19, SKP1, WDR26, TUT7, LMO2, LPIN2, SLC25A37, ARHGDIB, ASAH1, RASA1, RPS7, TSPAN14, CERS2, RHOH, TJP1, TFRC, FUS, TMEM273, TLR2, RPL23,
ARPC5, ATP2B1, FYB1, UBE4A, AIF1, SLC23A2, GRN, EIF3M, TIAL1, ARHGAP25, CCR1, CFH, ABL2, C1QC, ETS2, RTF2, TGOLN2, MBNL1, HSP90AB3P, RBM26, PPP3CA, CMTM6, SRSF6, ENTPD1, MORF4L1,
PICALM, PLIN2, TLR7, HNRNPCL1, FOSB, RPL37AP8, HUWE1, FRMD4A, ZC3H7A, GSK3B, STT3B, IL1A, PTPRC, TLR4, GLMP, RHOB, QKI, CTSD, MTUS1, LGALS9B, NKTR, PTTG1IP, HERPUD1, RNF13, YWHAG,
CD164, ATF7IP, NAA15, CTSL, MT-ND1, RAB8B, P2RY13, IL4R, CHD9, IER3, ACSL4, SUB1, CD74, NMT1, PDIA3, SELENOK, CD83, RAB14, LDHA, P2RX7, ARGLU1, BMPR2, HNRNPK, ATP6V0E1, SLC1A3,
H3-3A, FCGR2C, MSN, B4GALT1, APLP2, PPT1, FMNL3, SH3GLB1, RBM25, PIK3CG, WNK1, UCP2, MAT2A, RPL27, SERPINE1, SPP1, SPATA13, NCSTN, IVNS1ABP, C5AR1, CDK6, CSDE1, RPS5, ARL8B, RGS10,
B2M, CLIP1, LGALS9, SLC3A2, RPS6, SEC31A, DUSP1, RPL32, REL, OXCT1, PRKAB1, DPYSL2, CLEC4A, SEL1L, SLC15A4, ATP5F1A, CD84, SRSF3, MT-ND4, MGAT4A, TPP2, WASF2, ITPR2, ATP5F1B, CCDC88A

Study: PMID:29892006
